CRCGN009_HEPG2_24H:L15
Homo sapiens, Harmonizome dataset Carcinogenome Chemical Perturbation Carcinogenicity Signatures

ethinyl estradiol 9.95 um perturbation at 24 h in HEPG2 (Carcinogenome)

Set type: small molecule perturbation
Association: gene-small molecule perturbation associations by differential expression of gene following small molecule perturbation
Measurement: gene expression by L1000 assay

Increased expression (41):
ABCC5 CCL2 CDPF1 CHN1 DIPK1A INTS3 DNAJB2 LCN2 UBQLN2 BLMH ADGRE5 PPARG CXCL2 CXCR4 HERC6 RFNG MEF2C DCUN1D4 H2BC12 CHMP6 CYCS SNAP25 MYLK BLCAP FPGS
INPP1 INPP4B HDGFL3 ADO NUCB2 ABHD4 TERF2IP ECD RRS1 CCP110 PARL FZD1 ZNHIT6 IKBKE PLSCR1 CDC50A

Decreased expression (35):
OXA1L, PLEKHJ1, HAT1, TLCD3A, CDK1, CD320, TOP2A, RPN1, ST6GALNAC2, PPP2R3C, AURKB, MELK, NRIP1, YTHDF1, HACD3, IARS2, PCNA, HSPB1, POLE2, C2CD5, CNDP2, MYBL2, CDC25B, YME1L1, SOAT2,
CCNB1, DCK, UBE2C, ZNF586, HMG20B, HELLS, PODXL2, NBPF19, CSK, GFER
